BRD-K48101260
Homo sapiens, Harmonizome dataset LINCS L1000 CMAP Chemical Perturbation Consensus Signatures

Set type: small molecule perturbation
Association: gene-small molecule associations by differential expression of gene following small molecule perturbation
Measurement: gene expression by L1000 assay

Increased expression (2):
MAMLD1, LSM5

Decreased expression (2):
PRKCH PSIP1
